ABCA6
Homo sapiens, Enrichr library LINCS L1000 CRISPR KO Consensus Sigs

Set type: genes differentially expressed after knockdown, knockout, mutation or overexpression of the named gene
Resource: https://maayanlab.cloud/sigcom-lincs/#/Download

Up-regulated or higher (245):
ABCG2 ADH5 ADI1 ADK AHSG AIMP1 AK4 ALDH6A1 ALOX5 ALOX5AP ANXA1 APOA2 APOBEC3B APOBEC3G APOC1 APOC2 APOO AQP9 ARF3 ARG1 ARHGAP15 ATF3 ATOX1 ATP6V0C BCAS2
BEX3 BIRC3 BTG3 CA12 CALML5 CAMK2N1 CCL20 CCNB1IP1 CCNE2 CCR5 CCR7 CD1A CD27 CD3D CD3E CD40 CD48 CD59 CDKN2C CETN2 CHI3L1 CHI3L2 CHN1 CHP1 CHPT1
CKAP4 CKB CLC CNN3 COX7A2L CPB2 CPM CSGALNACT1 CSTA CTBS CXCL13 DAD1 DAZAP2 DCT DCXR DDT DDX3Y DEFB1 DHTKD1 DIO2 DLK1 DMAC2L DNAJA3 DPH5 DRC9
EAPP EIF1AY EIF2AK1 EIF3I ENTPD1 ERGIC3 ETHE1 FABP7 FAM162A FCGBP FGA FGB FGG FMO4 FMO5 FRZB GANAB GIMAP5 GNG4 GPM6B GPR171 GPR65 GPX1 GSTO1 GYPC
GZMA HAL HAMP HEY1 HIGD1A HILPDA HLF HMGCS2 HP HPGD HSPB1 ICAM3 ICOS ID1 ID3 IFT46 IFT52 IKBKE IL1R1 IL2RB IL2RG IQGAP2 ITIH2 ITK JCHAIN
KCNN4 KDM5D KLRB1 KMO KRT1 KRT10 KRT81 KYAT3 KYNU LAGE3 LAIR2 LAPTM4B LCK LGALS3 LMO4 LPAR6 LPL LTB LTF LY75 MAGEA3 MAGT1 MAL MAN1C1 MAT2B
MLX MMP12 MRPL40 MS4A1 MS4A12 MS4A3 MT1E MT1F MT1G MT1H MT1HL1 MT1M MT1X MT2A MXI1 NCOA4 NDN NFATC3 NSL1 NUDT4 ORC1 ORM1 OXSM PDE8B PDIA3
PEG3 PFN1 PI3 PLAC8 PLBD1 PLK1 PLP1 PMEL PON2 PPP1R11 PRIM1 PSMD10 PTGES PTPRZ1 RAB13 RAB20 RASGRP1 RNF167 RPA3 RPN2 RPS4Y1 RPS5 RSL1D1 S100A7 S100A9
SAMSN1 SCN3A SELL SERPINB9 SKP1 SLC16A1 SLC35A3 SLC4A1 SLC5A6 SLPI SMYD2 SNAP23 SNCAIP SORD SPINK5 SRC SRGN SSBP2 STAT5B SUSD4 TAGLN2 TCEAL9 TFPI TFR2 TMED9
TMEM100 TMEM45A TMT1A TRAPPC3 TRAT1 TRMT2B TSC22D1 TSNAX TSPAN31 TUBB2A TYRP1 UBE2E3 UBE2NL UFC1 UGP2 UQCRC2 VNN2 VWA5A WNT5A ZNF395

Down-regulated or lower (246):
EHD3, PDE4DIP, PAXIP1, PPFIBP1, FGF9, LTBP2, STX3, SMC1A, TFF1, CUX1, DPYSL3, DOCK9, HNRNPA2B1, TACC2, MN1, MAP3K5, CRISPLD2, RAB40B, LAMB1, PTPRD, RASA4, PLK2, TYMS, DUSP7, LTBP3,
GAS6, TRIO, GALNT14, HMGB3, COL11A1, JMJD1C, GAB2, INSR, PDLIM5, CPE, MYL2, SIRPA, LOXL1, LRP5, GSN, BCAM, EPS8L2, SYT1, SLC38A1, JUP, BICD2, AZGP1, PTGER4, ADCY9, CDH11,
SERPINI1, SLC20A1, TPM3, FHL1, MYRF, TFF3, PLAAT3, AKR1C3, SACS, ARID1A, LPAR1, EIF2S3, ARMCX1, NAV3, NT5E, TNNT1, JCAD, HOMER3, PYGM, NTM, DES, COL10A1, SYNE1, TPD52L1, KCTD12,
PDZK1, FBN2, ATP2A2, BAZ2B, UBA1, JAG2, OAS3, SLC39A6, ABCB1, BGN, KMT5B, AREG, SPINK2, CEACAM5, DDAH1, MFAP5, FBN1, TXLNA, HIP1, TBL1XR1, GRAMD4, AOC1, ZMIZ1, CTBP2, ASPN,
ELN, PLCB4, THBS4, KCNE4, TNNI1, SMPX, MYH11, TPM2, PCDH9, LGALS4, MBP, EPB41L3, KIAA0930, PPP2R3B, CCNL1, TCF4, ACKR3, BAX, ACSL1, CSRP3, IRX5, FAP, DYNC1H1, TTC39A, ADO,
INHBA, ZFPM2, TTN, MSLN, RGS5, KIF5B, MAP7, CHGB, NFKBIE, ARHGAP29, PTP4A3, NID2, PILRB, LYN, MYC, KCNS3, EPHB3, SGK1, LAT2, CDC42EP3, ETS2, MFAP2, ADGRF5, LPIN1, PTPRE,
PDGFRL, MGP, IER5, PTGIS, MTCL1, CPB1, TAGLN, HOXC6, PRUNE2, ELK3, TBC1D16, KHDRBS3, CKM, SH3TC1, DACH1, COL16A1, KRT19, KLHL41, BHLHE41, FGD6, E2F2, RC3H2, COMP, TSPAN8, APOD,
TNFAIP6, GAS1, BICC1, PROCR, GATA6, SLIT3, GLCE, RABEP2, DDX3X, MMP3, CILP, SYNJ2, AGAP1, PKP2, ABCA2, TIMP3, PXDN, LRP2, FILIP1L, SFRP4, PLPP2, KBTBD11, MATN2, RET, SPOCK1,
DACT1, IRAK1, CALD1, AUTS2, ENPEP, IPO13, MAP7D1, CTSZ, FABP4, KDM6A, LAMP5, SULF1, IGFBP6, ESR1, LSM5, DNMT1, SNRNP70, ADAMTS1, NECTIN3, CDR2L, CCN2, NBPF10, SMTN, PHACTR2, ST18,
PALLD, RAP1GAP2, POSTN, CASP2, VCAN, CALCA, TLE2, EEF1A2, MAP4K5, MMP1, PLN, RTN2, PNN, PUDP, SMAD7, CD320, NOTCH2NLA, ZDHHC11, CRYAB, KANK1, NOTCH1
